Organism: Homo sapiens
Source: Harmonizome dataset Carcinogenome Chemical Perturbation Carcinogenicity Signatures
Set type: small molecule perturbation
Association: gene-small molecule perturbation associations by differential expression of gene following small molecule perturbation
Measurement: gene expression by L1000 assay

Increased expression (37):
NOTCH1, MLLT11, MAMLD1, CHMP6, DENND2D, MCOLN1, NR3C1, SFTPB, PPARG, ADGRE5, AGL, FZD7, CGRRF1, TREM1, TNIP1, TIMM17B, ABHD4, AXIN1, EVL, HSPA8, DDX42, GPATCH8, DIPK1A, PRR15L, DYRK3,
CHEK2, ZNF589, SHC1, KRT7, TIMM22, VPS54, KAT6A, CHRDL1, JADE2, CD82, CCNF, IKZF1

Decreased expression (20):
LDHD, IDH1, IARS2, VAT1, ZNF586, CCNB2, GNAS, BLCAP, CHMP4B, PPP2R5E, HIF1A, HYOU1, FBXL12, ETFB, ZMIZ1, LARP7, PROS1, NRIP1, SLC2A6, CLTB

Gene set: CRCGN010_HEPG2_24H:I07
acetohexamide 20.96 um perturbation at 24 h in HEPG2 (Carcinogenome)
